Gene list: Vipr2 Inhibitory Effect Ilc3 GSE140502 1
Species: Mus musculus
Database: Enrichr library RNAseq Automatic GEO Signatures Mouse
Study: GSE140502
Set type: genes differentially expressed between conditions of a GEO RNA-seq study

Up-regulated or higher (249):
4930486L24Rik, Abhd4, AC149090.1, Acsl3, Adgre1, Agap3, Aggf1, Aida, Amer1, Angptl6, Ankrd28, Ano8, Aoc2, Ap1m2, Ap2a1, Ap5z1, Apmap, Arf3, Arfip1, Por, Arhgap31, Arhgef1, Avpr1a, B4galnt3, Bcl2,
Bcor, Bmpr1b, Btg2, C2cd5, Camk2b, Cand1, Capn11, Casp8, Cbr3, Ccdc112, Ccl1, Cd81, Cdk5rap1, Cdk8, Cep170b, Chmp3, Cnn3, Col4a1, Crtc3, Cs, Ctc1, Dagla, Dcaf15, Dctn4, Ddx46,
Ddx54, Dennd4b, Dll1, Dnase1, Dscaml1, Dse, Dusp28, Ehmt2, Elf4, Ercc5, Erdr1x, Fam221a, Fanca, Fastkd3, Fbxw11, Fgf1, Fosl2, Fry, Furin, Gale, Gas2l1, Gatad2a, Rgs16, Gdpgp1, Gemin5,
Gm11427, Gm16304, Gm17040, GM20388, Gm28035, Gm37511, Gm45140, Gm45208, Gm6105, Gm7142, Gm9227, Gm9938, Gnb3, Gnpda1, Gpam, Gpat3, Gpr25, Gtpbp3, Gzf1, H2-Q6, H2-Q7, Havcr2, Hexa, Cpd, Hoxd3,
Hp, Hspa2, Icosl, Iffo2, Ifit1, Ift172, Itga9, Itpk1, Kank2, Kcnab3, Kif22, Kifap3, Klc4, Kmt2d, Krt25, Lfng, Lrrn2, Man2a2, Map2k4, Map2k7, Mast1, Mideas, Miga1, Mlf1, Mms19,
Myo1d, Myo9a, Nab2, Ncdn, Ndrg2, Nek10, Nfatc1, Nfkbid, Nherf2, Nhlrc1, Nipa1, Nop53, Nr4a2, Sf1, Nuak1, Nup214, Or13o1-ps1, Or4c58, P2ry2, Pacsin1, Pde1b, Pdzd2, Per1, Pex10, Phf19,
Pi4ka, Pim3, Pln, Pofut2, Pogk, Polg, Poln, Polr1a, Pom121, Pou3f1, Prdm10, Prep, Prrt1, Psd2, Ptcd1, Ptgs2, Pwwp3a, Rab11fip1, Rab36, Rad9a, Rasal2, Rassf2, Rbbp4, Rbm24, Rcor3,
Retreg2, Rfx1, Rita1, Rnf145, Rnf168, Rnf17, Rnf214, Rnpep, Rpp40, Rsad1, Rtl6, Rxra, Scaf4, Sec16a, Sec24a, Sft2d2, Spp1, Siglecf, Skic3, Slc15a2, Slc22a21, Slc30a3, Slc35e3, Slc41a1, Slco4a1,
Smad3, Smg7, Smtn, Snrk, Sorl1, Ssh3, Stk35, Stom, Stx1a, Synj2, Tceal3, Tfr2, Tgfb1, Themis, Thsd7b, Tle3, Tlr6, Tmem170, Tmem177, Tnfsf15, Tnrc18, Tob2, Tox2, Traf4, Trim41,
Trim69, Tsc22d4, Tstd3, Tubb4a, Ucp3, Vps37b, Vps9d1, Wars2, Wdfy1, Wdr24, Wdr38, Xlr3b, Zbtb2, Zcchc18, Zdhhc18, Zfp446, Zfp703, Zfp831, Zfp941, Zfyve27, Zkscan5, Zmym4, Znfx1, Zscan10

Down-regulated or lower (250):
2810408A11Rik, 2810459M11Rik, 4930579G24Rik, A930002H24Rik, Acot2, Acss2, Acvr1b, Adcy9, Agfg1, Akap12, Akr1c13, Aldh1b1, Als2, Anapc4, Ankrd63, Anxa3, Apol7b, Aqp9, Arhgap21, Atoh8, Atp11a, Atp5if1, Aurkb, Azi2, Baiap3,
Baz1b, BC005561, Bcl11a, Bcl2l15, Bid, Birc3, Bnip3, Bpnt2, Btaf1, Btg3, C330018D20Rik, Cass4, Ccar2, Cd1d1, Cd83, Cdc14a, Cdk5rap2, Cep19, Chchd2l2, Cldn23, Cngb1, Cog3, Crip1, Crot, Crppa,
Crybb1, Csrp1, Ctnna1, Ctse, Cul7, Cxcr4, Dach2, Ddi2, Ddx10, Ddx20, Ddx59, Dffa, Dnah12, Dnajc11, Dpp4, Dusp18, Dynlt3, Efemp2, Eftud2, Eid3, Elf1, Elmod2, Eps8l1, Esco1, Ess2,
Esyt2, Evx1, Exosc1, Fads1, Fhad1, Fig4, Fkbp9, G0s2, Garnl3, Gcn1, Gm11914, Gm12222, Gm13204, Gm18422, Gm2287, Gm29216, Gm29755, Golga7, Gpr35, Gtf2a2, Gtf2e1, Gzmc, H2bc4, H4c16, Hccs,
Hdhd2, Helq, Hltf, Homez, Hoxb3, Hoxd1, Htra4, Hus1, Ifitm1, Igha, Igkc, Iglc3, Il12rb2, Il15ra, Il4i1, Ints12, Ints8, Irak3, Itpa-ps1, Kbtbd2, Kbtbd6, Ktn1, Kyat3, Lpar6, Lrig2,
Lrrc9, Lypla1, Lyz1, Mchr1, Melk, Mettl27, Mfge8, Mical3, Mien1, Mknk1, Morf4l2, Mrtfb, Ms4a6d, mt-Atp6, mt-Co2, mt-Co3, mt-Cytb, mt-Nd3, Mthfd2l, Muc2, Mybbp1a, Mylk2, Nectin3, Nifk, Nlrc4,
Nol9, Nsmce4a, Nxn, Osbpl1a, Oxr1, Parp2, Pcdhga10, Pdcd10, Pign, Pik3r6, Pinx1, Plcg1, Plek, Plekha3, Pnpla8, Pole2, Polr3g, Pomt1, Ppfia4, Ppp1r16a, Ppp3ca, Pradc1, Prkacb, Procr, Prpf39,
Prrt2, Pycr1, Qdpr, Rab32, Rae1, Rcbtb2, Rln3, Rnf125, Rrp1b, Scrn3, Sdc2, Sdcbp2, Selenos, Sema3d, Serinc1, Setx, Sh2d4a, Siral2, Skp1, Skp2, Slc12a3, Slc14a1, Slc51a, Slc6a12, Smad4,
Snu13, Snx8, Spag6, Sparc, Spi1, Supt16, Szt2, Taf4b, Tasp1, Tes, Timp1, Tmem123, Tmem127, Tmem35b, Tmem37, Tmx3, Tnfrsf17, Top2b, Tra2b, Trim5, Trim7, Tsc22d1, Txndc5, Ubr3, Ugcg,
Ulbp1, Unc93a, Uprt, Usp25, Vangl2, Vipr2, Vps35, Wdr70, Wls, Xlr4a, Zbtb40, Zfhx3, Zfp1, Zfp108, Zfp109, Zfp383, Zfp386, Zfp456, Zfp612, Zfp729a, Zfp748, Zfp781b, Zfp882, Zfp938, Zfyve16
